Organism: Homo sapiens
Source: Enrichr library RNAseq Automatic GEO Signatures Human
Set type: genes differentially expressed between conditions of a GEO RNA-seq study

Up-regulated or higher (250):
ADAMTS8, ADAMTSL4, ADD3, ADGRE2, ADORA2A, AFF3, AGFG1, AKAP13, AKNA, ANXA1, ANXA11, AP2M1, APAF1, APH1B, APOL6, ARHGAP31, ARHGEF3, ARHGEF6, ARTN, ATP6V1B2, ATXN1, B3GNT2, BAZ1B, BEX1, BIK,
BMPR2, BNIP3L, BTG1, C21orf91, C3orf80, CADM1, CALCOCO2, CAP1, CASP7, CCNYL1, CCPG1, CD164, CD38, CD83, CEBPA, CEP170, CEP85L, CHI3L1, CHST2, CLDND1, CLEC2D, CPNE3, CREB3L2, CRYBG1, CTNNA1,
CTSL, DNAJB9, DNAJC3, DNMBP, DOP1B, DPYSL2, DSC2, E2F8, EDEM1, EIF2AK2, EIF2AK3, ENO3, ERBB4, ERN1, ETS1, ETV4, EXO1, FAM20C, FAT1, FBXL3, FCGR2B, FDX1, FICD, FMNL3, FNBP1,
FNDC3A, FOXN3, FOXO1, FOXO4, FRMD4A, FURIN, FYN, FYTTD1, GABRA4, GAS7, GBE1, GCNT1, GFPT1, GMPPB, GPR183, GRK3, GTPBP2, H2BC7, H6PD, HERPUD1, HIP1R, HIPK2, HNRNPLL, HOOK3, HOXA10,
HSPA13, HSPA5, IDH1, IL21R, IL4R, IL7R, IMPA2, INAVA, IPO13, IRF2, IRF9, ISM1, ITGA5, ITGAL, KIFC3, KLF10, KLHL5, KTN1, LAIR1, LARP4, LASP1, LCOR, LCP2, LIMS1, LMAN1,
LMBRD1, LMNA, LRP5, MAP7, MARF1, MCL1, MDM2, MED12, MEF2C, MFSD2A, MMP14, MSC, MSRB3, MYO1B, MYORG, NCOA2, NCOA3, NCOR1, NEK6, NFE2L2, NHSL1, NQO1, NR4A1, NRP1, NUAK1,
OAS1, OGA, OSTF1, PALM2AKAP2, PCMTD1, PDCD4, PDE3A, PDE7A, PDLIM5, PECAM1, PGM3, PHACTR2, PHLDA1, PHLPP1, PIK3AP1, PIK3C2A, PIM1, PIM2, PITPNC1, PKD2, PLEK, PPFIA4, PPM1E, PPP1CB, PPP1R12B,
PRDM1, PRRG3, PRSS12, PTPN3, PTPN9, PTPRC, RAB31, RAB8B, RASAL2, RCAN1, RCAN3, RESF1, RIC1, ROS1, RPS6KA3, RRAGD, RTN4, RUBCN, SAMD8, SAMSN1, SAR1A, SAT1, SDCBP, SEC24D, SEL1L3,
SEMG1, SEMG2, SKIL, SLA, SLC12A4, SLC12A6, SLC35E3, SLC6A6, SNTB2, SOBP, SOCS2, SPAG5, STAT3, STAT5A, STX11, SYNPO2, TACC2, TANC2, TAOK1, TBC1D13, TENT5A, TGFA, TGM5, THBD, TLE4,
TMC6, TMEM121B, TMEM39A, TMSB4X, TMT1A, TNIP1, TNRC6B, TREM2, TRIB1, TTL, TUBA8, UBC, UBE2Q2, USP32, UTRN, VAPA, VIM, WAPL, XYLT1, ZBTB44, ZDHHC18, ZER1, ZNF219, ZNF672, ZNF687

Down-regulated or lower (250):
FAM53B, MYBBP1A, LAMP5, TPM4, WNT7B, TASL, UCK2, ALDH1B1, PGAM5, INSR, NOP56, TTLL12, CEBPZ, CLUH, STAT6, PXK, BOP1, NRROS, SLC5A6, EBF3, SLC7A2, GRAMD4, AHNAK, WDR43, ACTB,
PPAN, NLRP3, TRIM9, TAF4B, MRTO4, ARHGAP45, PPAT, FAM32A, SLC2A1, DPH2, SERINC5, RAB27A, NOL8, ALDH1A3, DENND10, CDCA7, ABCA2, PA2G4, ACTG1, IRF2BP2, NCOA4, KCNQ3, PUS1, ODC1, RIOK1,
TWNK, EIF3B, IMPDH1, NOC3L, LETM1, DDN, LDLR, ARRB1, LPCAT1, RAB8A, NEU3, WDR12, SLC19A1, IRF8, CTD-2207O23.3, CDK4, TFRC, NIP7, ENTR1, TSR1, EPHB4, TRIM65, NOLC1, XPO5, KCNAB2,
TFAP4, CTB-133G6.1, GNA15, CCR2, NUP210, PIEZO1, MAPKAPK3, MGLL, MICAL2, CSPG4, SLC16A9, NIFK, LMO2, PLD6, CXCR4, TIFAB, IFRD2, RCSD1, PNP, TRIM13, RRP12, EPHB2, LGR4, RRP9, SLC25A19,
FOSL2, HNRNPF, HEATR1, NKD2, JADE2, SFMBT2, HSPD1, SCD, MTSS2, SUPV3L1, ERLIN1, MFAP4, MYC, SHISA2, PPIF, PPP1R27, NOL6, RAB5B, GLUL, SLC12A9, RASGRP2, GEMIN5, URB1, UNC93B1, NAT10,
ANKRD27, SRSF1, INSIG1, PHACTR3, BCL2, CA2, IL6R, LARP1, JARID2, RAB11FIP3, FUT4, DDX21, WDR3, IPO4, CNN2, ST3GAL4, ONECUT2, POLR1A, FARSA, UTP20, TRAP1, AMD1, JAG1, PLPPR3, CTSG,
RRP1B, MYB, PES1, MAK16, ZNF395, EARS2, SACS, SRSF7, ATAD3A, HSPA8, CALR, MDN1, MAT2A, ELANE, ALDH18A1, ITGA4, AK2, COLGALT1, SLC16A1, KBTBD11, ECE2, REPIN1, TSPOAP1, MPZL1, SELPLG,
POLR3E, CAMKK2, POLR1B, FLNC, TBC1D2B, P2RY2, PFAS, HCK, RRP7A, N4BP2L1, FKBP4, LMNB1, RRP1, WDR46, USP31, ZNF627, TRPM2, CCNA1, PYGL, FASN, COQ8A, EEF2K, HOMER3, RAB3D, DTX4,
DGAT2, MATK, KIAA0930, TARBP1, NOP16, POLR1E, ANKLE1, NACC2, PUS7, SLC39A14, F3, HK2, PDCD11, TDRD7, NCR3LG1, ABCF2, HRH2, VAV1, ABCB10, TTC7A, RPL7L1, NTSR1, DKC1, SPNS2, DHX37,
P2RY8, NOP58, TNPO2, COA7, RAN, PTK2B, POLR1G, LYAR, ARMC6, MYO18A, GK, SLC7A11, SLC29A1, SRSF2, GNL3, UNG, TRERF1, URB2, PELI3, SFXN3, PLAU, AMPD2, NLN, RXRA, FAM216A

Gene list: Myc-Dependent Amls Nr4A Receptors GSE124963 2
Study: GSE124963
